LJP005 HCC515 24H-withaferin-a-3.33
Homo sapiens, Enrichr library LINCS L1000 Chem Pert

Set type: genes differentially expressed after treatment with a drug or compound
Resource: https://clue.io/

Up-regulated or higher (83):
AAK1, ABHD4, ACSL1, ADM, ADRB2, AKR1C1, AKR1C2, ALAS1, ASNS, ATP6V1C1, ATP6V1G1, BAG3, CD163, CHI3L1, CHI3L2, CNOT4, CTSL, CXCL14, CYB5R1, CYP1A1, CYP1B1, DAB2, DDIT3, DKK1, DNAJB1,
EGR1, ELL2, FCGR3B, FOSL1, GADD45A, GARS1, GATA3, GCLM, GSTA1, HAPLN1, HMOX1, HSPA1A, HSPA6, HSPB8, HSPH1, IDS, KLF6, LGALS8, LPIN1, LTF, MAOA, MAPKAPK2, MERTK, MLLT11, MMP3,
NMRK1, NPC1, NPL, NR1D2, P4HA2, PHLDA1, PIR, PKP1, PLIN2, PMP22, PPBP, PTX3, RCAN1, RIOK3, RYBP, S100A11, SAT1, SERTAD2, SFN, SH3BGR, SPRR1A, SQSTM1, ST3GAL5, TENT5A, THBS4,
TMBIM6, TPD52L1, TPP1, TSPYL5, USP6NL, VAT1, WIF1, ZFP36

Down-regulated or lower (128):
- CRIP2 (cysteine rich protein 2)
- FGA (fibrinogen alpha chain)
- RARRES1 (retinoic acid receptor responder 1)
- ASRGL1 (asparaginase and isoaspartyl peptidase 1)
- POSTN (periostin)
- PXMP2 (peroxisomal membrane protein 2)
- AGR2 (anterior gradient 2, protein disulphide isomerase family member)
- SCARB1 (scavenger receptor class B member 1)
- TFPI2 (tissue factor pathway inhibitor 2)
- ENC1 (ectodermal-neural cortex 1)
- LCN2 (lipocalin 2)
- RBM3 (RNA binding motif protein 3)
- IFITM1 (interferon induced transmembrane protein 1)
- STS (steroid sulfatase)
- LUM (lumican)
- IFITM3 (interferon induced transmembrane protein 3)
- SIK1 (salt inducible kinase 1)
- PCLAF (PCNA clamp associated factor)
- PBX1 (PBX homeobox 1)
- CKB (creatine kinase B)
- DEPTOR (DEP domain containing MTOR interacting protein)
- IGFBP2 (insulin like growth factor binding protein 2)
- CEACAM7 (CEA cell adhesion molecule 7)
- C7 (complement C7)
- SCGB2A1 (secretoglobin family 2A member 1)
- INAVA (innate immunity activator)
- MDK (midkine)
- MAD2L1 (mitotic arrest deficient 2 like 1)
- PDGFRA (platelet derived growth factor receptor alpha)
- CXCL10 (C-X-C motif chemokine ligand 10)
- MEIS1 (Meis homeobox 1)
- NR2F1 (nuclear receptor subfamily 2 group F member 1)
- NR4A2 (nuclear receptor subfamily 4 group A member 2)
- GINS1 (GINS complex subunit 1)
- NBEA (neurobeachin)
- SPARC (secreted protein acidic and cysteine rich)
- TMSB15A (thymosin beta 15A)
- SLC24A3 (solute carrier family 24 member 3)
- SPDEF (SAM pointed domain containing ETS transcription factor)
- CFH (complement factor H)
- VPS51 (VPS51 subunit of GARP complex)
- CDKN2A (cyclin dependent kinase inhibitor 2A)
- GUCY1B1 (guanylate cyclase 1 soluble subunit beta 1)
- SLC25A6 (solute carrier family 25 member 6)
- IGFBP3 (insulin like growth factor binding protein 3)
- PTGDS (prostaglandin D2 synthase)
- NEDD9 (neural precursor cell expressed, developmentally down-regulated 9)
- GPRC5A (G protein-coupled receptor class C group 5 member A)
- THAP11 (THAP domain containing 11)
- LGALS3BP (galectin 3 binding protein)
- CCNE2 (cyclin E2)
- MAPK13 (mitogen-activated protein kinase 13)
- OLFM4 (olfactomedin 4)
- C3 (complement C3)
- ISYNA1 (inositol-3-phosphate synthase 1)
- B3GNT1
- GBP1 (guanylate binding protein 1)
- GJA1 (gap junction protein alpha 1)
- NR2F2 (nuclear receptor subfamily 2 group F member 2)
- CDK2 (cyclin dependent kinase 2)
- CXCL9 (C-X-C motif chemokine ligand 9)
- PAPSS2 (3'-phosphoadenosine 5'-phosphosulfate synthase 2)
- ECT2 (epithelial cell transforming 2)
- PRKAR2B (protein kinase cAMP-dependent type II regulatory subunit beta)
- CDKN2C (cyclin dependent kinase inhibitor 2C)
- CCL20 (C-C motif chemokine ligand 20)
- AHCY (adenosylhomocysteinase)
- SPARCL1 (SPARC like 1)
- MEIS2 (Meis homeobox 2)
- PCNA (proliferating cell nuclear antigen)
- PNMA2 (PNMA family member 2)
- PLAT (plasminogen activator, tissue type)
- SYNE2 (spectrin repeat containing nuclear envelope protein 2)
- COL15A1 (collagen type XV alpha 1 chain)
- IRS2 (insulin receptor substrate 2)
- CDK1 (cyclin dependent kinase 1)
- NEK2 (NIMA related kinase 2)
- IGFBP5 (insulin like growth factor binding protein 5)
- MUC16 (mucin 16, cell surface associated)
- ZWINT (ZW10 interacting kinetochore protein)
- PEG10 (paternally expressed 10)
- SPRY1 (sprouty RTK signaling antagonist 1)
- MSLN (mesothelin)
- ITPR1 (inositol 1,4,5-trisphosphate receptor type 1)
- PDLIM3 (PDZ and LIM domain 3)
- EDNRA (endothelin receptor type A)
- LOC100505650
- DPYD (dihydropyrimidine dehydrogenase)
- CD44 (CD44 molecule (IN blood group))
- CHGB (chromogranin B)
- CD200 (CD200 molecule)
- LIG1 (DNA ligase 1)
- STMN1 (stathmin 1)
- TGM2 (transglutaminase 2)
- RAB31 (RAB31, member RAS oncogene family)
- COL1A2 (collagen type I alpha 2 chain)
- FGG (fibrinogen gamma chain)
- MYBL2 (MYB proto-oncogene like 2)
- KRT8 (keratin 8)
- PCCB (propionyl-CoA carboxylase subunit beta)
- TOP2A (DNA topoisomerase II alpha)
- TYMS (thymidylate synthetase)
- CXCL2 (C-X-C motif chemokine ligand 2)
- ATP1B1 (ATPase Na+/K+ transporting subunit beta 1)
- IGFBP7 (insulin like growth factor binding protein 7)
- PLAAT4 (phospholipase A and acyltransferase 4)
- DPYSL2 (dihydropyrimidinase like 2)
- AMIGO2 (adhesion molecule with Ig like domain 2)
- TSPAN8 (tetraspanin 8)
- DHFR (dihydrofolate reductase)
- ACTG2 (actin gamma 2, smooth muscle)
- ACTA2 (actin alpha 2, smooth muscle)
- RRM2 (ribonucleotide reductase regulatory subunit M2)
- SFRP1 (secreted frizzled related protein 1)
- SRGN (serglycin)
- LTB (lymphotoxin beta)
- CXCL8 (C-X-C motif chemokine ligand 8)
- SEMA3C (semaphorin 3C)
- COL3A1 (collagen type III alpha 1 chain)
- PTK2B (protein tyrosine kinase 2 beta)
- CP (ceruloplasmin)
- SLC4A4 (solute carrier family 4 member 4)
- CAPN1 (calpain 1)
- DCN (decorin)
- ID4 (inhibitor of DNA binding 4)
- IPO5 (importin 5)
- NUSAP1 (nucleolar and spindle associated protein 1)
- FCGBP (Fc gamma binding protein)
